LJP007 A549 24H-INK-128-3.33
Homo sapiens, Enrichr library LINCS L1000 Chem Pert

Set type: genes differentially expressed after treatment with a drug or compound
Resource: https://clue.io/

Up-regulated or higher (52):
ABCC3, ABCG1, AHNAK2, ASAH1, ATP9A, BHLHE41, CAMK2N1, CAMLG, CCNG2, CD44, CDK5RAP3, CIRBP, CTSD, CUTA, DAAM1, DGLUCY, DMD, DSG2, DUSP4, DUSP5, EGFR, EPS8, ERBB2, ETHE1, FNBP1,
GADD45B, GALC, GPR137B, GTF2IRD1, ID4, IGBP1, IRS2, ITGB4, KRT7, LAMA3, LAMC2, LTBP3, MAFF, NR1D2, NRIP1, PBXIP1, PLPP3, RAP1GAP, RAP2A, SAMD4A, SAT1, SSPN, SULT1A1, SULT1C2, TNFAIP2,
TPP1, TSKU

Down-regulated or lower (53):
AMMECR1, ARF4, ASNS, AURKA, AURKB, BIRC5, CA2, CCNA2, CDK1, CENPN, CLEC11A, CLIC4, CXCL12, DHCR24, DHFR, DSCC1, EIF4EBP1, EXO1, EXOSC8, FANCI, GINS1, GINS2, GINS3, HCAR3, HELLS,
HLA-DQB1, HOXC10, ITGAE, KIF20A, LRRC59, LSM3, LTF, MCM10, NCAPG2, NPY, ORC6, PHGDH, POLA2, POLE2, PSAT1, RAD54B, RFC2, RFC3, RFC4, RFC5, RNF138, SHCBP1, SNRNP25, SPC25, STEAP1,
SUV39H1, TCL1A, TK1
